Set: Neomycin-877 mg/kg in Corn Oil-Rat-Liver-5d
Species: Rattus norvegicus
Database: Enrichr library DrugMatrix
Set type: genes differentially expressed in rat or human cells and tissues after a compound
Resource: https://ntp.niehs.nih.gov/drugmatrix/

Up-regulated or higher (323):
Acyp1, Auh, Aif1, Amacr, Amfr, Ang, Apcs, Apoa1, Apoa2, Apoa5, Apoe, Arg1, Arl8b, As3mt, Asgr1, Atp1b1, Atp5f1a, Atp5f1c, Atp5mf, Atp5pb, Atp5po, Atp6ap2, Atp6v1f, Bcas2, Bola1,
Bri3, Bsg, Btf3, C1qa, C1qb, C1qbp, C1qc, C1s, C2, C4bpa, C4bpb, C5h1orf50, C5l1, C9, Calm2, Ccl6, Ccs, Cd302, Cd53, Cd63, Cd74, Cdc42, Cdh1, Cdo1, Cebpd,
Cela1, Cept1, Cfi, Chmp5, Churc1, Ciao2b, Cib1, Cisd1, Clpx, Clta, Comt, Cops9, Cox14, Cox5a, Cp, Cpt1a, Cr1l, Creld2, Crym, Cstb, Ctss, Cxcl10, Cxcl9, Cyb5a, Cyp1a2,
Cyp2c11, Cyp3a18, Cyp3a23-3a1, Cyp51, Dcxr, Ddx27, Decr1, Dennd5a, Depp1, Dnaja2, Dram2, Dync1i2, Dynll1, Ebpl, Eef1b2, Eif2s2, Emc3, Enc1, Ephx1, Erp29, Fabp1, Fabp7, Fam162a, Farsb, Fbxo9,
Fetub, Fgb, Fh, Fkbp11, Fmo1, Fth1, Gadd45gip1, Gch1, Gchfr, Gck, Gckr, Gmfg, Gnpnat1, Gpnmb, Grpel1, Gsr, Gsta2, Hacl1, Hadh, Hao2, Herpud1, Hibadh, Higd2a, Hnrnpk, Hnrnpm,
Hprt1, Hsbp1, Hsd17b2, HSD3B, Hspa8, Hspe1, Hypk, Icam1, Idi1, Inmt, Ipo7, Klf15, Pnp, Kmo, Lamtor2, Ldha, Lipc, LOC100910973, LOC690768, Lrpprc, Ltap1, Luc7l2, Ly86, Lyve1, Lyz2,
Manf, Mat1a, Mbl1, Mgst1, Micos10, Mpc1, Mrpl17, Mrpl18, Mrpl21, Mrpl27, Mrpl32, Mrpl41, Mrpl43, Mrps25, Mrps33, Mrps35, Msrb1, Ndfip1, Ndufa3, Ndufa5, Ndufb11, Ndufb5, Ndufb7, Ndufb8, Ndufs2,
Ndufv2, Nipsnap1, Nipsnap3a, Nme1, Nme2, Nme3, Npc2, Npm1, Nrep, Nupr1, Oas1k, Orm1, Otc, Pabir1, Pacc1, Papolb, Park7, Pbld1, Pck1, Pdcd6, Pfdn1, Pfkfb1, Pgam1, Pgcka1, Pkdcc,
Plaat3, Plac8, Plau, Polr2g, Pon2, Ppp1ca, Ppp1r3c, Prdx1, Proc, Psma2, Psma4, Psma5, Psma6, Psmb10, Psmb2, Psmb4, Psmb9, Psmc1, Psmd4, Psmd6, Psme1, Psme2, Pxmp2, Pxmp4, Rab5if,
Ran, Rarres2, Rbis, Rbp1, Rcl1, RGD1309362, RGD1561181, RGD1564906, RGD1565157, Rheb, Rida, Rnase4, Rnaset2, Rnd2, Rnls, Rpl10, Rpl18, Rpl23, Rpl29, Rpl32, Rpl35a, Rpl39, Rps10, Rps11, Rps17,
Rps20, Rps3a, Rps8, Rraga, RT1-Da, RT1-DMa, RT1-DMb, Sar1b, Scp2, Sdf2l1, Sdhd, Sec11a, Sec11c, Selenof, Selenoh, Selenow, Serpina10, Serpina3c, Skap2, Smim14, Snrpb, Snrpel1, Snx2, Sod1, Sod2,
Sorbs1, Spp2, St3gal6, Stbd1, Stradb, Sub1, Sult1a1, SULT1C1, Sult1e1, Tars1, Tbca, Tceal8, Tgoln2, Timm10, Timm23, Timm8a1, Tm4sf4, Tmbim6, Tmed9, Tmem11, Tmem183a, Tmem205, Tmem256, Tmem50a, Tmt1a,
Tpt1, Tram1, Trappc6a, Trir, Tsku, Tyrobp, Ufsp2, Ugp2, Unc50, Upb1, Uqcrh, Urah, Use1, Usp18, Uxt, Vdac3, Vmp1, Vps29, Washc3, Yipf5, Zfand6, Zfp189, Zfp354a

Down-regulated or lower (277):
Khk, Tacr1, Urod, Adh1c, Ftcd, Glod5, Serpina3m, Marchf6, Gstm1, Gsta3, Psme4, Uso1, Samm50, Rnf130, Rbm8a, Tnfaip1, Tln2, Rrp7a, Baat, Gamt, Ldhal1, Plbd2, Hadhb, Rpl12, Cavin3, Hal,
Pgap6, Serpind1, Abcb6, Scarb1, Slco1a1, Acadvl, Sc5d, Serpina3n, Acaa2, Phlda3, Slc37a4, Sparc, Serpini2, Cth, Mlycd, Cmbl, Sptbn1, Atp5mc2, Xpo7, Serf2, Abi1, Smpd1, Pdia3, Acads, Tmed7,
Cxcl12, Bckdhb, Cyp2f4, Puf60, Tmem176a, Pklr, Cd36, Crat, Nptxr, Nt5e, S100a9, Zfp36l1, Pigr, Mtarc2, Abcb11, Mgat1, Dmgdh, Prph, Mvk, Slpi, Cyp2c6, Slc22a18, Plcg1, Cbs, Cyp2a2,
Aldh3a2, G0s2, Katnbl1, UGT1A6, Popdc2, Retsat, Grhpr, Minpp1, Jun, Atp5mc1, Fads1, Kcna2, LOC100125365, Cyp2e1, Pmvk, Slc27a2, Eif4g2, Ca3, P4hb, Gstt3, Ghdc, Reep6, Pgrmc1, Apoc1, Cops4,
Alcam, Inhbe, Dlc1, Pgk1, Gne, Bach1, LOC120101643, Hp, Pah, Dnajc15, Alb, Cyp2c22, Tmem14c, Dusp2, Acadm, Me1, Notch2, Acy1, Slco2b1, Azgp1, Pon1, Furin, Lrp1, Slc25a25, Itih4,
Btg2, Arhgef19, Clu, Dnpep, Selenop, Nfe2l2, Dhtkd1, Dus1l, Ccdc47, Dapk1, Sult2a1, Dpys, Slc25a10, Cpt2, Fbxw5, Rbpms2, Gda, Macrod1, Coa5, Atf3, Septin9, Dgat2, Pnpla2, Ubqln1, Canx,
Ier2, Srsf5, Stat2, Haao, Fasn, Mrps5, Tubb4b, Capn15, Prodh2, Nit1, Map2k5, Copa, Hspa5, Arf5, Prlr, Ddc, Abcc6, F5, Atp5mc3, Pdia4, Stmp1, Asic3, Abcf1, Maob, Nlgn2,
Faap24, Ppa1, Ppie, Adora3, Vps51, Tpsb2, Plk2, Ahcy, Mogs, Gldc, Hsd17b6, Shmt2, Tm9sf2, Ctdsp1, Acp2, Eef2, Serpina11, Myh9, Wbp1l, Ibsp, Sigmar1, Rnf10, Cyp4f6, Kctd6, Plpp3,
Prg2, Alas2, Ephx2, Creg1, Pmpca, Cox7b, Aox1, Tmcc2, Mrpl28, Alad, Ebp, Dpyd, Akr7a3, Gbe1, Sypl1, Znrf1, Akr1d1, Pecr, C3, Clpp, Ehhadh, Dab2ip, Mrps23, Tollip, Arap1,
Srd5a1, Uox, Rpl10a, Swi5, Cops6, Mst1, Echs1, Akr1a1, Rps15, Cul3, Pitpnb, Rack1, Hpn, Cpn1, Osgin1, Rpl6, Fahd2a, Csad, Dhrs1, Vkorc1, Mxd4, Mtch2, Immt, Serp1, Psmd2,
Tst, Abcc2, Agpat2, Myd88, Acox1, Usp3, Fads2, Hrg, Pemt, Crot, Nsdhl, Acsl4, Acaa1b, Mpnd, Avpr1a, Phb2, Gclc, Slc38a3, Acadl, Slc6a13, Napa, Akr1c14, Hmga2, Acsl1, Eif5,
G6pc1
